Organism: Homo sapiens
Source: Harmonizome dataset Tahoe Therapeutics Tahoe 100M Perturbation Atlas
Set type: drug perturbation
Association: gene-drug perturbation associations by differential expression of gene following drug perturbation
Measurement: gene expression by RNA-seq

Increased expression (100):
- TXNRD1 (thioredoxin reductase 1)
- ASPH (aspartate beta-hydroxylase)
- FLNB (filamin B)
- TRIO (trio Rho guanine nucleotide exchange factor)
- SLC35F3 (solute carrier family 35 member F3)
- EFNA5 (ephrin A5)
- GLS2 (glutaminase 2)
- GRB10 (growth factor receptor bound protein 10)
- TRRAP (transformation/transcription domain associated protein)
- CHST11 (carbohydrate sulfotransferase 11)
- MBOAT2 (membrane bound glycerophospholipid O-acyltransferase 2)
- PRAG1 (PEAK1 related, kinase-activating pseudokinase 1)
- TNPO1 (transportin 1)
- UBA6 (ubiquitin like modifier activating enzyme 6)
- KCNK1 (potassium two pore domain channel subfamily K member 1)
- APBB2 (amyloid beta precursor protein binding family B member 2)
- ATP2B1 (ATPase plasma membrane Ca2+ transporting 1)
- SEPTIN10 (septin 10)
- LMTK2 (lemur tail kinase 2)
- HSPA8 (heat shock protein family A (Hsp70) member 8)
- PTK2 (protein tyrosine kinase 2)
- MACF1 (microtubule actin crosslinking factor 1)
- AGAP1 (ArfGAP with GTPase domain, ankyrin repeat and PH domain 1)
- IGF2BP3 (insulin like growth factor 2 mRNA binding protein 3)
- SMURF1 (SMAD specific E3 ubiquitin protein ligase 1)
- DCBLD2 (discoidin, CUB and LCCL domain containing 2)
- CORO1C (coronin 1C)
- PIP4K2A (phosphatidylinositol-5-phosphate 4-kinase type 2 alpha)
- PPFIBP1 (PPFIB scaffold protein 1)
- F3 (coagulation factor III, tissue factor)
- FBXW7 (F-box and WD repeat domain containing 7)
- IGFBP3 (insulin like growth factor binding protein 3)
- GBE1 (1,4-alpha-glucan branching enzyme 1)
- ARHGAP29 (Rho GTPase activating protein 29)
- THSD4 (thrombospondin type 1 domain containing 4)
- MAP4K4 (mitogen-activated protein kinase kinase kinase kinase 4)
- SERINC5 (serine incorporator 5)
- HSD17B12 (hydroxysteroid 17-beta dehydrogenase 12)
- OGT (O-linked N-acetylglucosamine (GlcNAc) transferase)
- PCSK5 (proprotein convertase subtilisin/kexin type 5)
- FAT1 (FAT atypical cadherin 1)
- NAMPT (nicotinamide phosphoribosyltransferase)
- CMIP (c-Maf inducing protein)
- SLC2A1 (solute carrier family 2 member 1)
- FMNL2 (formin like 2)
- ITPRID2 (ITPR interacting domain containing 2)
- PRELID2 (PRELI domain containing 2)
- OLA1 (Obg like ATPase 1)
- ATP13A3 (ATPase 13A3)
- ZFAND3 (zinc finger AN1-type containing 3)
- MGAT5 (alpha-1,6-mannosylglycoprotein 6-beta-N-acetylglucosaminyltransferase)
- EXT1 (exostosin glycosyltransferase 1)
- DOCK5 (dedicator of cytokinesis 5)
- UBE2E2 (ubiquitin conjugating enzyme E2 E2)
- NAV3 (neuron navigator 3)
- PPARD (peroxisome proliferator activated receptor delta)
- HSPD1 (heat shock protein family D (Hsp60) member 1)
- MYH9 (myosin heavy chain 9)
- ASAP1 (ArfGAP with SH3 domain, ankyrin repeat and PH domain 1)
- PDZD8 (PDZ domain containing 8)
- OSBPL3 (oxysterol binding protein like 3)
- CDC42BPA (CDC42 binding protein kinase alpha)
- GCLC (glutamate-cysteine ligase catalytic subunit)
- LHFPL2 (LHFPL tetraspan subfamily member 2)
- RUNX1 (RUNX family transcription factor 1)
- GPAT3 (glycerol-3-phosphate acyltransferase 3)
- CHD1 (chromodomain helicase DNA binding protein 1)
- TPD52 (tumor protein D52)
- GARS1 (glycyl-tRNA synthetase 1)
- BTAF1 (B-TFIID TATA-box binding protein associated factor 1)
- ARPC1A (actin related protein 2/3 complex subunit 1A)
- IPO7 (importin 7)
- ATG16L1 (autophagy related 16 like 1)
- IMMP2L (inner mitochondrial membrane peptidase subunit 2)
- STK4 (serine/threonine kinase 4)
- TFRC (transferrin receptor)
- SAMD4A (sterile alpha motif domain containing 4A)
- ANO6 (anoctamin 6)
- CAMK2D (calcium/calmodulin dependent protein kinase II delta)
- NALF1 (NALCN channel auxiliary factor 1)
- CCNY (cyclin Y)
- KIF21A (kinesin family member 21A)
- BMP2K (BMP2 inducible kinase)
- CYRIB (CYFIP related Rac1 interactor B)
- SIK3 (SIK family kinase 3)
- ZEB1 (zinc finger E-box binding homeobox 1)
- PLEC (plectin)
- EEF1A1 (eukaryotic translation elongation factor 1 alpha 1)
- EPB41L2 (erythrocyte membrane protein band 4.1 like 2)
- HAPSTR1 (HUWE1 associated protein modifying stress responses)
- RAB10 (RAB10, member RAS oncogene family)
- LRBA (LPS responsive beige-like anchor protein)
- HSP90AB1 (heat shock protein 90 alpha family class B member 1)
- FAM107B (family with sequence similarity 107 member B)
- STK39 (serine/threonine kinase 39)
- HIVEP2 (HIVEP zinc finger 2)
- HNRNPA2B1 (heterogeneous nuclear ribonucleoprotein A2/B1)
- SOWAHC (sosondowah ankyrin repeat domain family member C)
- SND1 (staphylococcal nuclease and tudor domain containing 1)
- HKDC1 (hexokinase domain containing 1)

Decreased expression (100):
- TMSB10 (thymosin beta 10)
- ARPC1B (actin related protein 2/3 complex subunit 1B)
- GAPDH (glyceraldehyde-3-phosphate dehydrogenase)
- PTMA (prothymosin alpha)
- VIM (vimentin)
- TPT1 (tumor protein, translationally-controlled 1)
- FTH1 (ferritin heavy chain 1)
- POTEF (POTE ankyrin domain family member F)
- LMO7 (LIM domain 7)
- GPRC5A (G protein-coupled receptor class C group 5 member A)
- RPL37A (ribosomal protein L37a)
- RICTOR (RPTOR independent companion of MTOR complex 2)
- HMGA1 (high mobility group AT-hook 1)
- FTL (ferritin light chain)
- S100A10 (S100 calcium binding protein A10)
- RIOK3 (RIO kinase 3)
- TAX1BP1 (Tax1 binding protein 1)
- B2M (beta-2-microglobulin)
- RPLP2 (ribosomal protein lateral stalk subunit P2)
- RPL31 (ribosomal protein L31)
- RPS6 (ribosomal protein S6)
- RPS3 (ribosomal protein S3)
- SKAP2 (src kinase associated phosphoprotein 2)
- YWHAZ (tyrosine 3-monooxygenase/tryptophan 5-monooxygenase activation protein zeta)
- PERP (p53 apoptosis effector related to PMP22)
- AKAP12 (A-kinase anchoring protein 12)
- RPS27A (ribosomal protein S27a)
- RPL12 (ribosomal protein L12)
- RPL8 (ribosomal protein L8)
- RPS13 (ribosomal protein S13)
- AKAP9 (A-kinase anchoring protein 9)
- ANXA2 (annexin A2)
- SQSTM1 (sequestosome 1)
- EZR (ezrin)
- ARL6IP1 (ARL6 interacting reticulophagy regulator 1)
- TMBIM1 (transmembrane BAX inhibitor motif containing 1)
- BNIP3L (BCL2 interacting protein 3 like)
- RPLP1 (ribosomal protein lateral stalk subunit P1)
- KRT18 (keratin 18)
- UBC (ubiquitin C)
- RPS8 (ribosomal protein S8)
- S100A6 (S100 calcium binding protein A6)
- RPS12 (ribosomal protein S12)
- RPS23 (ribosomal protein S23)
- S100A11 (S100 calcium binding protein A11)
- SP100 (SP100 nuclear body protein)
- RPL35A (ribosomal protein L35a)
- EIF1 (eukaryotic translation initiation factor 1)
- WASF2 (WASP family member 2)
- EPS8 (EGFR pathway substrate 8, signaling adaptor)
- ZFP36L1 (ZFP36 like 1 zinc finger CCCH-type)
- RPL11 (ribosomal protein L11)
- HSP90B1 (heat shock protein 90 beta family member 1)
- SLC38A2 (solute carrier family 38 member 2)
- OGA (O-GlcNAcase)
- KLK10 (kallikrein related peptidase 10)
- TBC1D8 (TBC1 domain family member 8)
- RPL26 (ribosomal protein L26)
- TM4SF1 (transmembrane 4 L six family member 1)
- LY6E (lymphocyte antigen 6 family member E)
- MXD1 (MAX dimerization protein 1)
- TXNIP (thioredoxin interacting protein)
- EGR1 (early growth response 1)
- OPTN (optineurin)
- EMP1 (epithelial membrane protein 1)
- GCC2 (GRIP and coiled-coil domain containing 2)
- KRT19 (keratin 19)
- LAMA4 (laminin subunit alpha 4)
- RPS21 (ribosomal protein S21)
- MUC17 (mucin 17, cell surface associated)
- EGFR (epidermal growth factor receptor)
- SDC4 (syndecan 4)
- RPL37 (ribosomal protein L37)
- RPL19 (ribosomal protein L19)
- RPS29 (ribosomal protein S29)
- UBE2B (ubiquitin conjugating enzyme E2 B)
- LPGAT1 (lysophosphatidylglycerol acyltransferase 1)
- FGD4 (FYVE, RhoGEF and PH domain containing 4)
- RPL34 (ribosomal protein L34)
- ERBIN (erbb2 interacting protein)
- SMC3 (structural maintenance of chromosomes 3)
- RPS27 (ribosomal protein S27)
- CD55 (CD55 molecule (Cromer blood group))
- HSPA5 (heat shock protein family A (Hsp70) member 5)
- RPS14 (ribosomal protein S14)
- RPS2 (ribosomal protein S2)
- PPDPF (pancreatic progenitor cell differentiation and proliferation factor)
- KLF6 (KLF transcription factor 6)
- RB1CC1 (RB1 inducible coiled-coil 1)
- MAML2 (mastermind like transcriptional coactivator 2)
- SPATS2L (spermatogenesis associated serine rich 2 like)
- RPL36 (ribosomal protein L36)
- CNOT2 (CCR4-NOT transcription complex subunit 2)
- S100A4 (S100 calcium binding protein A4)
- RPL13A (ribosomal protein L13a)
- ELF3 (E74 like ETS transcription factor 3)
- JUP (junction plakoglobin)
- AKAP13 (A-kinase anchoring protein 13)
- RPS17 (ribosomal protein S17)
- SACK1A (scaffolding CK1 anchoring protein A)

Set: c-Kit-IN-1_AsPC-1
c-Kit-IN-1 perturbation in AsPC-1 cell line (Tahoe Therapeutics)
